Set: OXTR knockdown 96h A549
Species: Homo sapiens
Database: Enrichr library L1000 Kinase and GPCR Perturbations
Set type: genes differentially expressed after knockdown, knockout, mutation or overexpression of the named gene
Resource: https://clue.io/

Up-regulated or higher (300):
ABCA11P, ACOT11, ACSL6, ACTL7A, ACYP2, ADAM18, ADAM20, AFF2, AGER, AKAP13, ALX3, AMBRA1, ANGEL2, APOBEC1, ASCL3, ATG13, ATPAF2, AVP, B3GALT2, B3GNT4, BAZ2B, BLZF1, BRD7P3, BTN2A2, BTNL2,
BTNL3, BTRC, C19orf73, C1orf105, C5AR2, CADM4, CAPN11, CATSPERZ, CCK, CCNJL, CCT8L2, CD101, CDC42EP2, CDKL3, CDX2, CHRNA1, CHRND, CHRNE, CHST5, CLDN15, CMTR1, CNGB3, CNKSR2, COLGALT2, COLQ,
COX10, CPLX2, CST2, CST8, CTAGE1, CTDP1, CYLC1, DAB1, DLGAP2, DMWD, DNAJC24, DNAJC28, DRD3, DYRK1B, E2F3, ELAC2, ENTREP2, EPS8L3, ETV7, EVX1, EXTL1, FAM204A, FAM66D, FCGR1A, FGF23,
FNDC8, FSCN3, GABRB2, GDAP2, GDF5, GDF9, GH2, GIPR, GJA9, GLI1, GOLGB1, GOSR2, GP2, GPR162, GPR173, GPRIN2, GPX5, GRIA1, GRIP1, GRM7, GSG1, H2BC3, HABP4, HCN4, HIF3A,
HINFP, HLA-DOA, HNF4G, HOXD10, HPS1, HYDIN, IDS, IFNA6, IFNW1, IL17A, INHA, INPP5K, ITPKA, JAK3, JMJD7, KCNJ4, KCNK7, KCNQ4, KDM4A, KIAA1549L, KIAA1654, KIR3DX1, KPLCE, KRT33B, KRT38,
LANCL2, LCOR, LHCGR, LINC03124, LOC100131298, LOC257152, LOC441601, LOC730227, LPAR4, LTF, LUZP2, MAP2K5, MAPK8IP3, MBD5, MED14, MEGF8, MIER2, MKRN2, MLYCD, MMP25, MOS, MTMR8, MYCT1, MYL10, MZF1,
NECTIN1, NECTIN2, NENF, NEUROD2, NEUROD4, NEUROD6, NEUROG3, NFATC1, NKX2-5, OPRD1, OPRK1, OR12D2, OR2H2, OR7C1, OTOR, PAPPA2, PCDHA2, PCDHB1, PCDHGA1, PCSK7, PDE7B, PDZD7, PGK2, PHAF1, PHF24,
PHF8, PHLPP2, PHYHIP, PIAS4, PIWIL2, PKNOX2, PLA2G2E, PMFBP1, POU3F1, PRKACG, PRKD1, PRM1, PSG1, PSG2, PSG3, PSMF1, PSORS1C1, PTCH2, PTPN21, QTMAN, RAB40AL, RABEP2, RABL3, RANBP3, RASGRP2,
RASSF4, RBPJL, RCVRN, REEP2, RERE, RETN, RFPL1S, RGS6, RNF8, RPGRIP1, RPL7A, RPS15, RPS6, RYR2, SAYSD1, SCARB1, SEMA6C, SENP5, SEPTIN4, SERGEF, SETMAR, SH3BP1, SHCBP1L, SIGLEC8, SIRPB1,
SLC19A4P, SLC22A17, SLC2A4, SLC39A2, SLC39A9, SLC6A13, SLC8A2, SMAD5-AS1, SNTB2, SNX1, SP3P, SPTBN4, SPTBN5, SRPK2, SSTR3, STX8, STXBP5L, SUGP1, SYN2, SYT13, TAF6L, TAOK3, TAS2R7, TAX1BP1, TBX10,
TBX4, TCP10L3, TECPR2, TEX13A, TEX14, TGM4, TGS1, TMC7, TMEM74B, TNNI3K, TNR, TP63, TRAF6, TRAV8-3, TRDMT1, TRIT1, TRPC4, TRPM8, TSKS, TSSK2, TTLL3, UBOX5, ULK2, URB1, USH1C,
VIPR1, VPS13B, WDR48, WNT16, WNT6, WRNIP1, XPNPEP1, ZBTB22, ZFP36L1, ZIC4, ZKSCAN3, ZKSCAN5, ZNF189, ZNF287, ZNF419, ZNF484, ZNF516, ZNF518A, ZNF576, ZNF613, ZNF771, ZNF79, ZNRF4, ZSCAN12, ZSWIM1

Down-regulated or lower (300):
AANAT, ACTL6B, ACTR1B, AFDN, ALG12, AMBP, ANKMY1, ANKZF1, APOF, ARF6, ARFGEF2, ARHGAP11A, ARHGEF4, ARK2N, ARMCX4, ASL, ATP6V0B, AVPR2, BICDL1, BIRC5, BLVRA, BORA, BRCA1, BRCA2, BTBD7,
BTF3, BUB1, C10orf95, C14ORF56, C1orf174, C8A, CACYBP, CBX5, CCNA2, CD226, CD5L, CDC25C, CDC7, CDK1, CDK5R2, CDK7, CDKL5, CENPI, CENPM, CENPN, CENPO, CEP135, CEP152, CEP55, CHRNB3,
CLDN16, CLEC4M, CLN6, CLTA, CNGB1, COL11A2, CRB1, CRCP, CT55, CYP2B6, DALRD3, DARS2, DBF4B, DDX28, DGKB, DHFR, DIS3, DLX6, DNAI1, DONSON, DSCC1, DSTYK, DUSP4, E2F1, EBP,
EDIL3, EFCAB11, ELP6, ERBB4, ESR1, EXO1, EXOSC2, F11, FAABTP, FAM186A, FAM76A, FANCA, FBXO41, FCN2, FETUB, FLJ11292, FLJ20712, FLOT1, FNDC11, FOXL1, FUBP1, GAPDH, GART, GAS8-AS1, GBX2,
GDAP1L1, GGT5, GHSR, GID8, GINS3, GLE1, GLP1R, GLP2R, GPR107, GRM2, GTF2A1, GTSE1, GUCA1B, GUCY1A2, H2BC15, H3-4, H3C3, HAB1, HAO2, HBBP1, HERC3, HIRIP3, HIVEP3, HJURP, HMGB1,
HMGN2, HMHB1, HMMR, HOXC13, HOXD12, HRH3, HROB, ICMT, IFNAR2, IFT38, IL36R, IL9R, INCENP, INSRR, IPO9, IRX4, ITFG2, JPH3, KCNJ9, KCNK10, KIF24, KIF25, KIF4A, KLHL22, KLK15,
KNTC1, KRABD4, KREMEN2, KRT24, KRT81, LCAT, LCN1, LILRA1, LILRP2, LIMK1, LINC00474, LOC100130741, LOC100288594, LOC79999, LPA, LPAL2, LRAT, LRRC61, LRRN2, MAD2L1, MADCAM1, MAFK, MAP7D3, MATN1, MC3R,
MFAP3, MIF, MIR600HG, MMP15, MSX2, MTAP, MTHFR, MTSS2, MXD3, MYCNOS, NABP2, NACA, NCAPG2, NCAPH2, NEMP1, NFATC2IP, NOAZFP, NOP14-AS1, NPAP1, NPVF, OPRL1, OR10C1, OR2S2, OR7E24, OSGEPL1,
OTUD4, OVOL2, PBOV1, PCBD1, PCDHGA11, PEX26, PHTF2, PKMYT1, PLEKHH3, PLK4, POLDIP3, POLR2J4, PON1, PPIA, PRC1, PRIM1, PRKCG, PRMT8, PSMC3IP, PSMD4, PSPN, PTGER2, PXMP2, RAD51, RAD54L2,
RANBP1, RAPGEF3, RARG, RDH8, RERGL, RFXAP, RIBC2, RNF31, RPL10, RPL9, RPN1, RPS10, RPS14, SCIN, SEC14L3, SEC22A, SERHL2, SETDB1, SH2D3C, SHPK, SIRT5, SKP2, SLC22A6, SLC26A6, SLC29A1,
SLC2A11, SLC35A2, SLC66A1, SMAD9, SMIM2, SNHG3, SNRPD3, SORBS3, SOX1, SPAG8, SPP2, SSTR5, STAB2, STIL, STRN, STX2, SUZ12, TADA2A, TCOF1, TEDC2, TEX41, TIMELESS, TIMM8A, TLX1, TMA7,
TMEM212, TMEM63A, TMPO, TPP2, TRAIP, TRIM17, TRIM3, TRNAU1AP, TSR3, TULP1, ULBP1, USP22, USP49, WDHD1, WDR55, WDR62, WNT1, XRCC3, XYLB, ZBTB5, ZGPAT, ZNF467, ZNF639, ZNF74, ZP2
